Tetracycline (hydrochloride)_HCT15
Homo sapiens, Harmonizome dataset Tahoe Therapeutics Tahoe 100M Perturbation Atlas

Tetracycline (hydrochloride) perturbation in HCT15 cell line (Tahoe Therapeutics)

Set type: drug perturbation
Association: gene-drug perturbation associations by differential expression of gene following drug perturbation
Measurement: gene expression by RNA-seq

Increased expression (100):
HSP90AB1, TOP2A, ZNF292, AKAP9, ANKRD12, RAD51B, TMF1, PNISR, IMMP2L, PRELID2, GOLGA4, ARL6IP1, MKI67, TXNRD1, HMGB2, RPS3, DIAPH3, NPM1, SRSF11, ZFAND3, PTMA, PRRC2C, SMC4, TENM3, LRBA,
GBE1, LUC7L3, EIF4G2, RPL17-C18orf32, SET, RBM26, DDIT4, ENO1, CSDE1, MED13L, CSNK1A1, GIGYF2, ASPM, SREK1, EIF3A, CENPF, RPS12, PDE4D, CDK19, KIF5B, TMTC2, UBA6, NUP58, ROCK1, PRKRIP1,
OGA, YME1L1, RPS2, DSCAM, CD46, ANP32B, KTN1, PPP1R12A, CTDSPL2, SBF2, CARD16, ARL5B, SFPQ, KMT2E, TNKS, LDHA, XPO1, WDPCP, UACA, KDELR1, TMEM87A, RBFOX2, GPBP1, DDX18, SON,
HUWE1, YEATS2, IBTK, ESCO1, PTP4A2, CKAP2, NFAT5, PTBP3, UBE2D3, BCLAF1, LCOR, METTL15, TPM3, TPR, RB1CC1, RBM25, PHLDA1, YTHDC1, CEP152, SETD2, PUM1, CEP350, MT2A, PDIA3, TTC17

Decreased expression (100):
GAPDH, AHNAK, NDRG1, HSP90B1, HSPA5, LOC112694756, INTS6, TPT1, RPL35A, CANX, UBC, LMAN1, P4HA1, VCL, ACTG1, S100A10, CTBP2, FUS, PGK1, P4HB, SCD, PATJ, LRRC23, RAB7A, SLC5A3,
POLR2A, EIF1, ARF1, SPTAN1, ERO1A, SDC4, SERINC5, HDLBP, PKM, UGDH, PABPC1, DSG2, RPS15, SQSTM1, RSL1D1, FOXO3, CEMIP2, RPL8, ERRFI1, H1-0, RPL4, DDX5, ST13, PPP1R10, UBB,
SLC9A1, MCL1, HSPH1, JUN, IARS1, CCNI, CCND1, HNRNPA2B1, LLGL2, CADPS, CD55, TANC2, RPL34, GNB1, HOMER1, PFKFB4, SLC38A2, PFKP, RCC1, VEGFA, ADD1, BZW2, DDX17, KDM3A, S100A6,
ZSWIM6, SH3BP2, SLC2A3, ASNS, GTF2B, CTDNEP1, TGFB1, MYO1E, ATF4, RPS11, PNRC1, HLA-E, NABP1, SLC38A1, EPCAM, PDIA4, SMURF2, RBPJ, PALD1, EGLN3, TAOK1, KDM4B, EZR, PPDPF, ARF4
